Organism: Homo sapiens
Source: Enrichr library LINCS L1000 Chem Pert
Set type: genes differentially expressed after treatment with a drug or compound
Resource: https://clue.io/

Up-regulated or higher (48):
ABCC5, ANPEP, ASS1, BBOX1, CA2, CCR7, CD55, CLIC5, CXCL13, CYP1A1, CYP1B1, CYP4B1, DDIT4, DDX3Y, DRAM1, EIF1AY, ELK3, FBN2, H2BC21, H3C10, HACD1, HLA-DQA1, HOXB2, IGKV1-5, IL32,
KCNJ16, KDM5D, KRT7, LYN, MME, MSLN, OPTN, PHLDA2, RELB, RGS1, RPS4Y1, RUNX3, SCGB1A1, SEL1L3, SELENBP1, SERPINI1, SLC15A2, SLC7A11, STATH, STC2, TNFSF10, TRIL, ZMYM2

Down-regulated or lower (53):
APP, CCDC86, CD200, CHIC2, CILP, CNN3, COL1A2, CTSZ, CXADR, DHRS2, DICER1, EIF4A1, EREG, FGF13, FKBP1A, GJA1, GLUL, GPM6B, GPX3, IGFBP5, KRT23, MAN1A1, MAP3K5, MAPKAPK3, MMP9,
MT1M, NR1H2, NRGN, PDE2A, PDGFRA, PLA2G2A, PLOD2, PRSS23, RRM2, S100P, SDC2, SELE, SERPINB2, SFRP4, SH3BGRL3, SLC26A2, SOX9, SPINK1, TF, THBS4, TOMM34, TPBG, TXNIP, USP1, VEGFA,
XIST, YWHAB, ZNF292

Gene list: LJP007 MCF7 24H-AZ-628-10
